CLSPN
Homo sapiens, Harmonizome dataset CM4AI KOLF21J CRISPRi Gene Perturbation Atlas

claspin. The product of this gene is an essential upstream regulator of checkpoint kinase 1 and triggers a checkpoint arrest of the cell cycle in response to replicative stress or DNA damage. The protein is also required for efficient DNA replication during a normal S phase. Multiple transcript variants encoding different isoforms have been found for this gene. [provided by RefSeq, Jun 2010] (NCBI Entrez Gene Database, 63967)

Set type: gene perturbation
Association: gene-gene perturbation associations by differential expression of gene A following perturbation of gene B
Measurement: gene expression by RNA-seq

Increased expression (550):
ASPHD2, PGM2, LIN54, RCOR2, RTN4RL2, SERTAD3, DLG4, GAL3ST3, TRPM6, FGF1, HEATR4, DNAJB5, GPN2, FEM1C, FBRS, EPS8L1, POMT1, GNAZ, FLCN, ATG9A, SPHK2, NOS1, IGLON5, TMEM164, ZDHHC19,
PRDM11, ELL, IDS, SHARPIN, COL2A1, FOXA3, CLPSL1, EPOR, SYDE1, MTFR2, SLFN5, CFAP46, SPATA45, AKIP1, GDAP1L1, DPYD, PLD2, NFATC4, SLC30A1, RNF103, ZNF669, CCNDBP1, NBPF10, MED19, SLC35E4,
CAPN9, P2RY12, LRWD1, MMP9, GALR1, RTL10, PACRG, TRMT2B, ADGRF3, CYP46A1, PITPNM2, TYRO3, SRR, AZIN2, MARCHF9, KICS2, GALNT16, SMAP2, LETM2, TXNDC11, ZNF821, TMEM17, SIK1, TMCO6, ENKD1,
ZNF653, MFSD2A, DGAT1, ZNF263, H4C1, MEGF6, C2orf69, MCRIP1, RAB31, TET1, TIMM44, SLC17A5, RNF214, EHBP1L1, FAM229B, SERPINF1, DPPA2, RGPD6, SUSD5, CA12, XAF1, RAB24, TDRD7, FSCN3, ADCK5,
ADCK2, FBXW9, TMEM214, ZNF205, PASK, SHISA2, MBTPS2, OGDHL, MAPRE3, ZBTB4, RET, PLEKHM1, CDH9, ENGASE, WDR88, WDR81, BNIP1, RNF6, ACTR8, SACK1B, LARP6, NIPSNAP3B, RXFP1, IGFBP6, PELP1,
TRIM35, CACNB3, IQCJ, RNF43, RYBP, ZNF467, LRCH4, PRKAB1, MANSC4, C1orf115, ISM1, TINCR, CDNF, DRICH1, TRPC3, ZBTB49, QPCTL, ZBTB47, ZNF888, DUSP15, GSTM2, SIRT7, GABRA2, FLI1, CRY2,
FLYWCH1, MN1, NAA15, PARM1, ANKRD24, SMIM8, ZNF555, C16orf89, EGFL8, C19orf38, ZNF230, ZNF184, CAT, YOD1, PRMT8, PLIN5, SPMIP5, ZNF554, GPR139, CCNL2, ASPNAT, FMO5, HEYL, ZNF222, ZNF224,
UBN2, CYP21A2, GPX7, BEND4, HPS6, SAPCD1, USP6, ASB8, ARMC3, DOK4, NPIPB8, ZNF684, WDR93, DUSP18, CST3, SLC22A8, MRAP2, LEKR1, LSM11, GATA5, HTR3E, ARAF, FASTKD3, PDE4C, TMOD1,
NUDT4B, ARMH1, H2BC26, H4C16, RAMACL, PRRT1B, IFT70A, CRIPTO3, ZNG1C, KIF1C-AS1, CPNE8-AS1, APP-DT, TMSB15C, CFAP161, GARIN1B, UPK3BL1, ELFN1, BET1L, MELTF, MEAK7, ESS2, H2AC21, ARSL, CBARP, TSPOAP1,
ATPSCKMT, FHIP2B, ATOSB, PLPP7, DORIP1, C7orf25, LTBP3, IRF1, ZBTB11, RHOBTB2, LRP1B, PRRG2, PRRG3, SCN4A, KCNG2, CALCR, CUL9, CBLN1, TRHDE, PTPRE, SLC9A5, HYI, MALL, ZRSR2, SIX5,
DZANK1, RNF152, GUCA1B, SPDYE2, PTPRR, CPNE5, ATP13A1, E2F2, ZNF433, IL1RAPL1, DSCAML1, HCN4, CCDC120, PIWIL4, PIWIL3, PRR3, PSME1, NAIP, TMEM179, PABPC5, MTMR10, BCKDHA, C2, VCX3B, MPPED1,
SLC12A5, RNF25, GUCY1A2, PRSS12, HLA-DRA, BTRC, C1orf167, HAPLN1, HAPLN2, MUL1, CENPB, ZNF772, LMF1, RSPH14, RSRP1, CCK, SAMD14, NFATC1, KCNF1, TAC3, TAC4, INHA, CAMK2B, MCAT, EMX1,
JAKMIP3, LRRIQ3, EME2, CPSF4L, CXCR4, PXMP4, CPA6, AFAP1L2, SEC14L4, ZDHHC23, KCNN4, STAT5A, PLEKHN1, CSRNP1, PCDHGA8, TNFRSF10A, TBXA2R, GABRR2, TRIM52, PEBP4, HTR1E, LYG2, TCTN2, DNAJB13, ARHGAP29,
PKD1, ZNF136, GNA15, CCL26, FNDC5, PWWP2B, SMIM24, NACAD, DACT2, EIF5A2, APOH, GAB3, IBA57, DAPK2, SNTA1, STK11, SPIRE2, CNPPD1, TRAPPC11, ATP2C2, ZFAND2B, NXNL2, TTLL11, ZC3H10, RAB40A,
ANKRD30BL, SSUH2, LIN7B, CHST4, SERPINB8, MMS19, ZNF418, ABLIM3, ABLIM2, C19orf18, TMEM253, RBPJL, KLHL10, KLHL17, NBPF20, NPTXR, HPCA, PLA2G2C, AOC2, ART3, FBXL14, LRRC27, BHLHA15, IFT88, SMPD2,
GDPGP1, BOC, ADAM19, SHANK3, SHANK1, PPP1R13B, NLGN3, LGALS12, TRMT44, TSLIG3C, AMH, ZGLP1, MAOA, ABCB9, ZYG11A, HLA-DOB, UTS2B, TRAPPC2, C2orf42, CNTD1, LRRK1, EMILIN1, LRRC4, SLC23A2, RIBC1,
RAB27B, PFN4, EIF4EBP3, CEP120, LYPD5, LYPD3, ZNF497, AOAH, NFKBIE, PRPH2, ZNF513, KIFC3, PCBP4, NXF1, GPRASP2, AFP, KAT2B, MAFF, ZNF488, ZNF485, HIGD1B, NPR2, GRM5, RUMY2, TPH2,
NABP1, IQSEC3, KHK, NTNG2, ANGPTL2, KCNK13, GPRC5A, DNAH1, ZNF404, SIAE, ZNF641, FAM110A, LPO, ASCL5, ZNF774, SNAI2, PRSS27, VENTX, RTP1, GMPPA, MZF1, TPPP, PODNL1, ASNS, BEGAIN,
PTCHD4, TMC7, RAC2, MYO1H, MYO1G, HARBI1, HIRIP3, TMEM167B, RNASE1, ZNF568, FGF8, CAMK1G, TIMM8B, DGKQ, NPW, EXOC3, ZNF764, ZNF34, ECHDC2, PRDM14, C17orf107, PRKG2, C4orf51, TRIM25, RAB39A,
GSAP, KANK4, TBC1D28, ANKRD39, SH2D3C, TULP2, DHRS7B, ZKSCAN3, CSPG5, AURKC, DCAF12L2, ZHX3, HS3ST1, CPM, CASS4, DOC2A, PKLR, SPATA32, LIG4, ADIRF, RASL12, ATP6V1C2, PRIMA1, IFT38, FES,
TOMM40L, ZBED8, PPP1R3E, LY6G5B, FOXO6, APCDD1L, SLITRK4, SAP25, GRIK1, SGSH, PAQR4, PPP1R3B, ADRA1B, TEX36, FAM241B, EFR3B, AFG2B, ZNF749, UBXN4, CYFIP2, DENR, PPP1R2, UNC79, FN1, SENP1,
F2R, SLC17A9, UBE2M, TCF12, MRPL10, IRF3, RNF111, MCFD2, CREBBP, FADS1, NKAIN1, RBM14, R3HDM2, HMGN1, NR6A1, RPS12, NKTR, NRF1, NDUFA12, PHPT1, CENPN, ESRRA, KDM4A, EIF5A, AKIRIN1

Decreased expression (313):
TPD52L2, SLC35A1, UBE3B, ZNF561, SVIP, THAP1, KLHL13, ZBTB24, STK38, SNIP1, PTPRJ, CCSER1, BMPR1B, AFG1L, JUP, CENPA, SLC33A1, THEM4, SNRK, TRMT112, HAPSTR1, PPP1R9A, COX8A, ERLIN1, KANK1,
NPAT, RORB, RNASET2, CDH11, KRTDAP, GPR137, GABRP, CHM, MYO18A, SWSAP1, NEK6, ADAMTS5, BTN2A2, SULT2B1, LMF2, MMP11, HMGCL, GPLD1, ANKRD18B, DGKE, NUDT6, PLXNB1, SPTSSB, CXCL3, ETV3,
TANGO2, GALM, GAS1, RAB11FIP5, IFT140, CCDC167, SDHA, NTNG1, ZFYVE16, LOXL3, GLS2, RRP12, NEDD1, RELB, ANKDD1A, MINDY4, CASTOR2, MIGA2, DRC4, CA5B, ZNF516, ARVCF, PROS1, INTS12, HTRA2,
DPP7, TMEM268, GALNS, P2RY14, H3C10, ZNF429, HES1, RBAK, RIPK2, CEACAM1, DYNLT5, CHST8, EFCAB10, FAAH, CLBA1, SLC25A5, GNPTAB, PHYH, AP5M1, TRIM65, TTLL4, KAT8, CRYZL1, MT1H, MASTL,
FAHD1, ALKBH8, KRAS, DIS3, ST13, SKA3, DHX34, SYMPK, IAH1, GPN1, SMS, CD59, B3GNT2, EXOC7, IDH3G, RAP2B, LAMB1, CDKN1B, PKIA, ANKH, ECHS1, SPATA13, HMGN4, ABLIM1, KLHL2,
PGM3, STARD3NL, THOC7, CSNK1A1, MSMO1, SCRIB, ZNF74, ITFG1, MPDU1, PREPL, CACYBP, RTTN, UBXN1, DNAL1, KRABD2, MTHFD2L, GEMIN8, NKAIN3, BRD2, BBC3, ATP6V1B2, PIP5KL1, TRAM1, CENPV, ST7,
TP53I3, BDNF, SDC3, IPPK, FLRT2, BRAP, KLHL9, WDR24, PPP2R2C, WDR83, SBNO2, ALS2, OSTC, UTP14A, RASSF8, GTF3C3, FBXO10, DCTN3, SACK1H, CD4, SH3BP5, GCLC, USP43, RANBP6, GVQW3,
COMMD1, SLC48A1, ZNF778, MMP24OS, BLOC1S5, CENPW, VPS41, NDOR1, PBX4, EPHA7, ABCG1, IGSF9, ITGB8, RAB40C, ABCB6, POMT2, ARL4D, AP3S2, MT1G, SLC25A3, GALK2, XKR4, FAM114A1, COPB2, CTNND1,
FBXO11, SCGB3A2, INPP4A, ATP5PD, TPM1, TMEM9B, TGFBRAP1, HS3ST3B1, NKX1-2, RTN4R, CNOT6L, SLC66A3, NPDC1, QRSL1, NCOA7, ERI1, DAZAP2, BDH2, HCN1, UBE2N, TPR, OMD, SFI1, XRRA1, TSPYL5,
CHST6, IRS4, RAB4B, APP, SEMA3D, SCPEP1, OAT, NPHP4, LINS1, TXNDC17, IRS1, SMOX, INKA2, ADAMTS13, SLC35B2, FAM81A, GLE1, ASXL1, IL18BP, TPRN, GRM8, ZMAT3, ATAD2B, GRIA4, SECISBP2,
AARS1, SIKE1, WDR18, UBE3C, DYRK2, LMNA, INAFM2, COL5A2, ZNF780A, BAMBI, PNMA1, TSPAN2, HAS3, TTLL3, ZNF267, SMIM3, AS3MT, ZNF860, TEX30, ECM2, FKBP14, SMIM14, IPMK, SAXO6, CHST12,
CCDC146, RXRA, ZDHHC7, ZSCAN21, RAB15, RPGR, JMJD6, ABCB10, METTL6, SMIM20, BACH1, TPP2, SAMM50, SS18, GLYATL2, IFI30, RBM4B, DPP9, RHBDD3, FRY, CDON, GTF2IRD1, AKR7A2, NDUFA7, SSH2,
ATRAID, CHEK2, KIAA0319L, PNO1, WDR12, CDK11B, AMZ2, TRNP1, CYTH1, CMTR1, SERINC3, XPO6, CSPP1
